Organism: Homo sapiens
Source: CM4AI KOLF21J CRISPRi Gene Perturbation Atlas, Harmonizome

Up-regulated genes (286):
ZNF396, XAB2, ADAMTS15, CDH19, MCCC1, PKD2L1, ALDH1A3, DHH, YY1, WEE2, ZSWIM5, CASS4, PLA2G4D, KLHL1, ZNF212, VSTM1, MICOS13, ADAMTS9, MTSS2, CLCA2, CCNB3, REN, ICAM5, ARHGAP11B, UXS1,
WHR1, QKI, BCAS1, FOLR1, ISL1, CHRNG, OPRM1, GDPD4, ZBTB42, NPHS2, MSH6, ZBTB39, FAM50B, CEMP1, FHIP2B, PSD2, DRP2, HPS3, LRG1, RNF152, ELOB, ROM1, GPR85, DUSP8, HORMAD2,
RPS27A, CTF1, ANKRD33, C15orf62, SLIRP, CYP3A7, AOC1, RPS13, MPZL2, PLTP, MAP1A, SBF1, KIAA1755, PTRH1, AMBP, FIRRM, MYL6, RHCE, CD99L2, GLT6D1, TEX12, LOC124900192, GABRB1, GPR142, TSPAN1,
MYOZ2, SPAG7, CRYZL2P-SEC16B, PKP4, RNPS1, ROPN1L, NPFFR1, RFC2, DOCK4, NUDCD1, CYCS, RFPL1, RTN4RL1, C1QL2, SLC46A3, TAS2R19, HAPLN2, ARR3, UNC5A, RPS18, IL6, KRTAP5-11, PLEKHS1, SAMM50, SHISA8,
HSPA12B, FAM107A, SPAM1, SERPINA10, HIRA, FCER2, CDH5, NDUFS5, MYMX, CACNG1, APOA1, TSGA13, SOX4, TMLHE, UBE2U, RAMP3, GLOD5, PMP2, TERB1, SPAAR, MSRB1, LRRC74A, HBA1, PCDHGA6, BEX3,
LIMS2, TCAF1, ADIRF, PRDM16, TLR2, RASSF9, SSC4D, NOTCH2NLR, ARSI, PRG4, POU3F2, SLC52A1, HSP90AB1, SLC11A2, NDUFAF7, OLFM2, IL7, FGF18, PDCD1LG2, PROP1, HCFC1, GTSF1, TNFSF13B, MB21D2, LPA,
LAPTM5, ZCCHC18, MRPL14, GPD1, PLA2G4C, KCNK3, OR52N2, BACH1, DNMT3B, MAPKAPK5, TRPC1, SCN7A, ACR, CAPN9, SMIM5, FAM3D, POLD2, PECAM1, ZNF527, SLC5A7, ARPC2, TRIM38, MAGIX, SLA2, GAB2,
STOX2, CDA, GAPDH, TRMU, TAF11, TPPP2, SLITRK6, NR2F2, FAM171B, KLLN, PTPN22, SERPINA5, TP53BP1, S100A14, NXPH4, CFAP141, CPHXL, FGF16, RSPO3, NTF4, ZNF517, MRPL24, MYO1A, BBS7, DNAJB11,
TTR, ATP6V1G1, KRT86, CLEC18A, CASQ2, ELOF1, ZC3H12B, C2CD4D, PRTN3, C1QTNF4, DLG4, NMBR, CARD9, CHST5, GPR132, LRRC10B, ARSG, ZNF575, TSSK1B, POU2AF1, RBM24, PCDH8, RELN, IMPA2, DHRS2,
AQP6, HSD3B2, SIX3, ACP7, IL12B, ATP5PB, ERCC1, SLC31A2, CARD6, NECAP2, C6orf58, CTXN2, MTUS2, OPRK1, RIIAD1, DUSP6, SACM1L, KCNK4, LRRC36, ESAM, SLFN11, DAND5, FIBIN, COX7A1, LPAR5,
VWDE, DNMT3L, AAGAB, SMARCE1, SLFN14, ERBB4, ARSF, EBF4, TCHH, SDSL, NPIPA3, TMEM86A, LGALS7B, SLC30A2, ADTRP, NUB1, PLEKHA3, PNLIPRP1, TNFAIP3, ERVV-1, CEACAM19, CCDC154, PDYN, KLF4, EFCC1,
GLMP, LCT, SEMA4D, SFXN3, CHADL, CHTF8, GABRD, HMX3, SGO1, CRYBB3, SGCA

Silenced gene: NHERF1
